# CPC014 ASC 24H-erlotinib-10.0

Organism: Homo sapiens
Source: Enrichr library LINCS L1000 Chem Pert
Set type: genes differentially expressed after treatment with a drug or compound
Resource: https://clue.io/

Up-regulated or higher (70):
ABHD2, ALG8, ANKRD26, ARG2, ASGR1, ATP2A3, ATP8B2, BICD2, BIRC3, CAD, CALM1, CCDC91, CD84, CDC14A, CDH4, CNOT3, COMT, CORO1A, CREB1, CRYGB, CRYGC, CTBP2, DHRS7, DIMT1, DNASE1L2,
DNASE2, EGOT, EIF4EBP1, ERG28, ETF1, FAM120A, FN1, GAD2, GMFB, GNB5, GUF1, HSD17B11, IDH3B, IGHM, ITGA7, ITGB5, ITPKA, ITSN1, KIAA0894, KIF18B, KLK13, LAG3, MATCAP2, MVB12B, NR2E3,
NRCAM, NRXN2, PCLAF, PPP1CA, PRLH, PVR, PYY, RAD51C, RASGRP2, RRN3, TCF12, TOX4, TUBB6, UCP3, VPS72, YRDC, ZNF473, ZNF821, ZNF83, ZWILCH

Down-regulated or lower (54):
ACTR5, AMD1, ANKRD36BP2, ARHGAP25, ATOX1, ATP5PF, ATP6V0E1, BABAM2, BAD, BAIAP3, CDC16, CDK17, CHD3, CHIC2, COL6A1, CRYZ, CTSE, DHDDS, DSP, EED, ELK4, ELOVL5, FGA, FXYD7, GAP43,
GNAT1, GPLD1, GSTM1, MYL9, NR0B1, NR0B2, PAIP1, PTPN21, SHTN1, SMG7-AS1, SMNDC1, ST18, ST6GAL1, STK38, TEDC2, TGM1, TIMM17B, TNFSF13, WASF3, WASHC3, XYLB, ZNF443, ZNF783, ZNHIT2, ZPBP,
ZSCAN12, ZSCAN16, ZYX, ZZEF1
